Gene set: CRCGN009_HEPG2_24H:E07
Species: Homo sapiens
Database: Harmonizome dataset Carcinogenome Chemical Perturbation Carcinogenicity Signatures
Description: o,o-diethyl o-(4-nitrophenyl) thiophosphate 21.22 um perturbation at 24 h in HEPG2 (Carcinogenome)
Set type: small molecule perturbation
Association: gene-small molecule perturbation associations by differential expression of gene following small molecule perturbation
Measurement: gene expression by L1000 assay

Increased expression (41):
LCN2, PRR15L, RAB11FIP1, JADE2, MAP7, CDC45, BZW2, ABCC5, FCHO1, CCDC92, CASP2, CRTAP, PHKA1, ADGRE5, STK10, CBR3, PACSIN3, STXBP1, RRS1, RXYLT1, SMARCD2, VAT1, SLC25A13, CXCL2, INSIG1,
OXCT1, NR3C1, E2F2, STAP2, TRAM2, DIPK1A, TPD52L2, EIF4EBP1, RAB31, SNAP25, UBQLN2, IKZF1, CEMIP2, INPP4B, MTA2, RPL39L

Decreased expression (19):
TLR4 OXA1L LDHD SLC35F2 NGRN IARS2 ST6GALNAC2 PLEKHJ1 CHIC2 CCNB2 RNF167 EIF5 RAI14 ARID5B TXNDC9 ZNF274 TCEAL4 MCTP1 PPOX
